Gene set: CPC014 PC3 24H-s1527-10.0
Species: Homo sapiens
Database: Enrichr library LINCS L1000 Chem Pert
Set type: genes differentially expressed after treatment with a drug or compound
Resource: https://clue.io/

Up-regulated or higher (20):
APOE, CROCC, VAV3, FGA, KAT8, ACAA2, EMC7, C1QB, CTRB2, PHKB, TBXA2R, ACTL8, ADAM17, DSG2, BMP10, DMWD, AQP1, BAZ2A, ADH5, ATXN10

Down-regulated or lower (32):
LLPH, ZNF586, CDKN1A, HDAC6, IGFBP2, SYPL1, BBIP1, HSPH1, AP2B1, MYL9, PAFAH1B3, EPRS1, RUVBL1, MELK, IL22RA1, PPID, CA4, RPAP1, AMD1, FERMT2, DUSP3, BLK, CASKIN2, IGFBP1, TM9SF3,
TCF12, MAPKAPK2, BMP3, CES3, LSR, ACTB, PDIA6
